Organism: Homo sapiens
Source: Harmonizome dataset Carcinogenome Chemical Perturbation Carcinogenicity Signatures
Set type: small molecule perturbation
Association: gene-small molecule perturbation associations by differential expression of gene following small molecule perturbation
Measurement: gene expression by L1000 assay

Increased expression (1000):
LGMN, CDPF1, TAC4, PLA2G15, MCOLN1, ZDHHC6, DNM1, ST3GAL5, STX1A, SKIC2, FOXO4, TBC1D10C, POLD4, ALDOC, ZFP36, STXBP1, CARMIL1, HSPA1A, CORO1A, PIK3R4, RPS6KA1, H2BC12, ALAS1, FCHO1, HMG20B,
CBR1, GNAI2, PTPN1, DFFA, DNAJB2, TIMP2, CCND3, ABCF3, LRPAP1, STIMATE, H2BC21, ARFIP2, ATG2A, TMEM50A, LSR, EGR1, NR3C1, GSTZ1, NIT1, AMDHD2, GET1, ADRB2, MALT1, CCDC92, TERF2IP,
ABCC5, NUCB2, RBBP5, RAB11FIP1, CAB39, ASB6, INTS3, KIFBP, CEBPZ, PDE6D, DNAJB1, TMCO1, HLA-DMA, DYRK3, SLC25A4, TNFSF9, PPARD, STUB1, CYCS, PIK3R3, ANO10, SMARCD2, RPS6KB2, UBE3C, SCYL3,
PAF1, PNKP, TCEA2, MNAT1, TLE6, DHDDS, SETD3, ATP6V1E1, GCDH, TRAPPC6A, GRN, HAT1, CALM3, ARHGEF18, APBB1, NR1H2, SFTPB, UBE2L6, FKBPL, ADO, ATP6V1D, HPS5, MLLT11, ROGDI, CNPY4,
GRWD1, DUSP6, HMOX1, ABHD4, STXBP2, STAT1, RBKS, BCL7B, CLEC16A, TBPL1, CASP9, SLC2A6, CSRNP2, RSU1, IQGAP1, BNIP3L, KCTD17, CGRRF1, FBXO2, SLC35A3, KCTD5, USP20, SNIP1, TNFSF12, UNC93B1,
POLG2, STAT3, TRAFD1, ADGRL1, SPSB3, SLC25A44, RIC8A, CTR9, WDR47, RND1, SETD1A, ZBTB48, HSD17B14, GM2A, PLCH2, CLBA1, CYTH1, SNAP29, MAST3, COG2, IGFBP3, ID2, PBXIP1, LSM1, SPI1,
PPP1R13B, PHF1, GPR137B, KIF5C, TTLL3, CNNM4, ACTR6, SQSTM1, YJU2B, SDK2, SHARPIN, GPN3, YPEL5, FGD6, NUP133, TIPARP, PHKG2, DHX29, ATP10D, RAB4A, ZNF696, SYP, GNB5, SCPEP1, CCL2,
CDC45, GTF2A2, DYNC2I1, RECQL4, COG7, GOLGB1, H2AC6, AARS1, PLK3, SLC8B1, RTN2, HEXIM1, BAMBI, LIG4, INTS5, IER5, ARAP1, RMC1, PAOX, TRAPPC14, H2BC5, MAPK8IP2, TMEM59L, PLCB3, ACP5,
FOXO3, PXMP4, ELAVL3, RFNG, PCMT1, SERTAD3, IQCC, ARMCX2, L2HGDH, HECTD3, ARL3, HSPA1B, BORCS6, ORMDL2, DSE, TCF15, SPEG, CPSF4, SDF2, SRP54, ROM1, AMN, H1-2, PSMD2, IER2,
ATP6V1H, STX5, OSTM1, TUBA4A, ACBD4, CYTH3, TSC22D4, PCSK1N, ESS2, HDAC5, RAB21, ATP6V0A1, PRKCD, NCOA3, ZFTRAF1, UNC13A, ABCA7, RCE1, WDR44, SLC12A9, ATP6V0D1, NOSIP, ETV6, NDNF, PRUNE1,
GPATCH8, SLC9A5, TPMT, ZKSCAN5, PGPEP1, GPAA1, GADD45B, CAP1, CYP11B2, NFKBIL1, TREM2, GBA1, RNF25, H2BC4, ADIPOR1, CYP17A1, GABARAPL2, BTG2, RAP1B, PPFIA3, SLC46A3, ICAM1, TTPAL, MLEC, SMARCD3,
RBM6, CYB561, MADD, MBOAT7, TSPYL2, RING1, RASA4, STK38, SH3BP1, PLPPR2, NFS1, FRS2, SMIM44, TNFRSF13B, IGFALS, ATG4B, TMUB2, ZNF212, CDK9, KCTD13, FIG4, TUFT1, MRM2, ZNF324, ZNF646,
LTA4H, PPP1R10, BRMS1L, EXOSC4, SMPD1, CACTIN, FAM110D, AAMDC, GFOD1, HINFP, TUBG2, EDC3, CYP2A13, RAB3A, ARPIN-AP3S2, SIN3B, MAP3K3, TBX2, PI4K2A, CCL3L3, TXNL4B, BRF2, IDUA, CCDC28A, CATSPERH,
NFATC4, KLHL26, YTHDF1, SH2B1, ZMYM1, DZANK1, DNAJB5, ZNF34, NDUFV1, EXOC2, TRIM6-TRIM34, SIGIRR, GET3, HAO2, CDK7, TAF1, H2BC9, ZNF205, BBS4, ARL4C, PDCD1, PWWP3A, SNAPC2, PIGQ, RSF1,
CDKN2D, DOK1, VPS9D1, GDAP2, DCUN1D4, PAFAH1B3, POP5, SNN, GOLGA7, PICK1, TP53BP1, MSH5, DOHH, IRF3, NLGN3, CPLX3, GIN1, CBX4, LSM14B, CAND2, GDPD5, OPLAH, DOK7, GAL3ST4, ABHD6,
CYP21A2, UNC45A, TCFL5, CITED2, TSEN34, FBLN2, PCYOX1, CATSPER2, NPHS1, KDM5A, ADAMTSL2, ATG101, ZNF79, CHERP, YIPF1, BCAS4, UBTD1, CALM1, FURIN, UEVLD, MKNK1, FZD2, HERC1, GPER1, TOR1B,
ING1, FOXC1, GSTP1, RHOT2, TRMT1L, SIX1, ARID5A, CLTB, ZDHHC11B, GTF2F1, ZCCHC14, DRC11, NPDC1, GSTT2B, STEEP1, ABHD8, ASAP3, MARCHF2, TRIM62, SEMA6C, AGO1, STX7, GPR162, ANAPC2, TBXA2R,
EVX1, VAV1, AKAP8L, USB1, SPTLC2, TNFRSF14, ZFC3H1, RAB29, IRF7, APBB3, SLC22A17, ARC, WIPI2, ZSCAN26, DPH2, BCAS2, FAM117A, NECAP2, MLF2, SAP25, NEU2, MYLIP, AKAP8, RASSF7, SERINC3,
ARSA, MVP, SBDS, CSNK1G1, GNAI3, GSDMB, SF3B4, ERCC6, MRNIP, NAB2, OCEL1, GNG7, COLQ, USP8, ERCC2, HDAC3, LRCH4, RER1, HIF1AN, H2AC7, POLR1A, TM7SF2, AKR7A2, CMTR1, FAM50B,
MAPK8IP3, DDX51, PIM2, CDC37, CEBPE, CD9, TESK2, PIP5K1C, MAPRE3, RUNDC3A, UBE4A, SRRM5, NRBF2, USP7, TRPM8, ALX3, ZNF224, RNF40, PTP4A3, AP5Z1, SUPT5H, SLC9A1, LRP10, ZNF394, CCS,
SERGEF, FER, DPF1, RPL8, EPN2, PI4KA, DYRK1B, DGCR2, ATP6V1C1, THEMIS2, EHBP1L1, MED20, GAS6, LAMC3, IGSF6, TM9SF2, TPST2, MAP4K2, KHDC4, HABP4, CD81, CFB, CPT2, UBXN1, CYTH4,
METTL2A, OSGEPL1, TFCP2, ACAD10, FBXO46, NTAN1, GCC1, TNRC6B, UCN, SLC52A2, MTCH1, SOX15, UFD1, MICA, CRYM, AAGAB, BBS7, CDK2AP2, EEF1AKMT4-ECE2, DHX16, PPP2R5B, CEP131, ACOT7, ABCB9, FOLR3,
TEFM, MAPK9, DMAP1, RGPD1, BAK1, HPSE, PSMD13, SEC31B, PARG, GNB2, SH3BP5, EAPP, MTMR14, CHMP5, ZBTB22, PCDH1, ATP13A2, ATP6V0B, LIN37, DSTN, TRAIP, RNFT1-DT, CCNJL, COPS7B, MAGEH1,
GPATCH2L, CLSTN1, GSDMD, CCN5, ZNF7, RRAGC, NR4A1, MAN2B1, ZER1, GPATCH1, SYT12, CDK5RAP1, GPC4, GNL1, LTBP4, ATP1B2, RB1CC1, PRPF3, ULBP2, LZTR1, HLA-E, DRAP1, LTB4R, ARHGAP33, MYO9A,
PSMD9, TRIM45, WHR1, FKBP6, TSNAX, CIC, RGN, AHDC1, HSD17B10, PDLIM7, GIPC1, SPAG9, ADGRE5, TUT1, PRX, LOC112694756, MPPED2, DENR, IL11RA, DMPK, TMEM160, GNS, NGB, BIN3, GNB1L,
CAVIN3, CALCOCO1, ATOSB, THAP11, OTUD3, RASGRP2, TBX4, NCAPD2, FBXW7, RIC8B, TRIM11, HUNK, SLC17A7, IKZF4, CHMP7, EZR, MEF2D, RNF13, RPRM, ZNF574, PRR14, OGA, SZT2, UAP1L1, VRTN,
BUD31, MAPKAPK2, HOOK2, SCNN1D, ODR4, NCOR2, TNFSF10, FERRY3, CALCOCO2, WDR37, FUCA1, CRIPT, DTX2, MKLN1, ZNF768, THRA, POLR2J3, LTA, ARHGAP8, SDHB, TDRD7, PARP6, TPM2, IL36R, TMEM80,
NOL3, REEP2, TMEM127, BMPR2, BPHL, STX12, AP1B1, DDX10, FBXL18, VEGFC, FBXL15, TMEM121, ABCG1, ALPG, FAM193B, RUBCN, CRX, PIAS3, DLL3, VPS33B, PMP22, TMEM259, SCGB1A1, FASTKD5, BRD9,
ZSWIM8, GPC1, TMEM41B, H2AC11, TOP6BL, DCAF10, PAFAH2, OXCT2, GPBP1L1, KCNJ5, AK5, CCDC71, ZNF45, ADRA2B, CLPTM1, CACNA1B, ZGPAT, CDK11A, ATG12, EFCAB14, SMTN, TKTL1, GINS4, ACOT8, ICAM5,
DCAF15, MYT1, C6orf89, IL18BP, CCDC57, PPIP5K1, PPY, NLK, PMS2, BCKDK, CISD1, PCNA, CLCN1, CREB3L2, MRPS10, ROBO3, KIFC3, SETX, MPV17L-BMERB1, MEGF8, BICRA, SALL2, VAMP4, INTS8, MXI1,
ZNF500, NDRG1, MOAP1, PKD1, NR5A1, CERS4, DAPK3, WASHC5, CLN3, UQCRH, TBC1D15, RFX1, BPGM, RTF2, CSK, KIF3C, MUC3B, DNMT3A, TIMM17A, BAZ2A, TMEM40, ELP4, SRD5A1, TOLLIP, KIF17,
ASH2L, CTF1, TTBK2, OBP2B, NCF2, ENAH, EXTL1, LPXN, EIF3K, NPTN, TARBP1, VIPAS39, KIAA1614, ARMCX4, ACTR3B, MAP2K2, TGFB1, ARVCF, IFT27, ITM2C, DNAJC13, SSTR3, POMC, SMAD6, CYP11A1,
MPPED1, DCAF6, NUP93, GJC2, MACO1, NAPSA, KBTBD4, INTS1, IFT57, KLHDC10, FBXL6, ENPP4, ISG20L2, KRT3, FUT7, CELF3, SAFB2, JAG2, DOK3, PILRB, CDH15, TYW2, RASAL2, ZBTB7B, SIRT7,
SREK1IP1, H2AC19, ALKBH4, ATF7IP2, CARD10, TNFSF14, KCTD14, STAT2, TRPS1, FFAR3, IL10RA, ZNRD2, STARD7, ARF3, TMEM186, RB1, CCL4, PEX16, LMF1, PAFAH1B2, ARFGAP1, FTSJ3, GLO1, ZDHHC13, CORO1C,
OPTN, PIAS1, CCDC134, CCDC22, MRAS, METTL25B, TAOK2, SGMS1, RPS6KB1, ADGRD2, EFNA3, OGFOD2, HIC1, BBC3, UBE2H, OSER1, TMEM50B, PFKM, TEX2, FOSB, LYSET, MDFI, GTF2H1, ZNF692, PEX11A,
SENP2, SPTBN5, NGF, TOMM40, TTC33, DNAJB4, POLH, SEPHS2, VPS8, GRB2, RRAS, CBR3, ZNF444, BLM, MAP2K1, SUGP1, APP, CPNE7, MAPK4, ITGA7, ERI3, CLDN9, HSPA6, CHST8, FARSA,
UBN1, CD180, BBS10, POLGARF, FXR2, ZNF623, VPS35, WFS1, FABP3, MICB, WDR73, TRMT2A, BACE2, CHMP1A, CDKN1C, SPCS1, CIB1, RINT1, TTC13, LMAN2L, REL, NCAN, LILRB1, WDR19, TSPAN3,
CALHM2, HSPA2, RNMT, DKK3, IFT38, SLC25A5, ERC1, ADRA2C, ZMIZ2, GRK1, TSG101, RPS6KC1, PHF20L1, PIGH, EML1, PRSS53, MARF1, PTDSS2, NXPH4, TP53TG5, RARA, CDK5R2, DAG1, PNPLA6, OAT,
LSP1, ADARB1, DDN, LGSN, RBM12B, RALGAPB, CHMP1B, CHRNA10, DSTYK, RSRP1, THAP7, HPCAL4, ASCL1, CTSD, NOX5, CNTN2, GDE1, TIGAR, DMXL1, APEH, ALKBH1, HERPUD1, ARID4B, SLC35C1, CLSTN3,
FAM168A, TIMM10B, EBNA1BP2, DGCR6L, SLC35E1, DNAJC24, GTF2B, PDZD7, LILRB4, PRKD2, DLGAP4, ACD, HERC6, BCKDHA, GOLGA2, ATF7IP, QRICH1, PPP2R2D, TASL, CUL9, DHX57, TRIM37, ARHGAP25, NEFH, TESK1

Decreased expression (774):
DHRS7, MYC, KEAP1, PGM1, ETFB, TCERG1, PCBD1, HMGA2, RPIA, SLC5A6, CRYZ, PCCB, NFKBIA, ADI1, DSG2, TLCD3A, PLOD3, CCDC86, PSMG1, TIMM9, CDKN1B, CNDP2, TRIB3, PLEKHJ1, DERA,
FOSL1, PLK1, RRAGA, CDK4, POLE2, PCK2, SCCPDH, ECH1, ISOC1, SUV39H1, ST6GALNAC2, HSPB1, CCNA2, DCTD, CD320, LSM6, LOC124907782, FAIM, STAP2, SLC25A13, TCTN1, PROS1, IGF2BP2, DECR1, B4GAT1,
GTPBP8, ENOPH1, SLC35F2, TNFRSF21, ITGB5, CCNB2, MAPK13, UBE2C, PYCR1, CDK1, NNT, PSMB10, FHL2, GNAS, RAP1GAP, FBXO7, MRPS16, BDH1, TM9SF3, SOAT2, HSD17B11, TLR4, GDF15, SACM1L, LRRC41,
SPAG7, CASP7, MRPS2, PHF2, HEATR1, NUP85, TMEM109, PPP2R3C, SPAG4, CNPY3, FGFR4, FXN, ZNF274, POLR2I, SENP6, TSPAN6, VDAC1, MICALL1, TMEM97, LPGAT1, ERBB3, FOXM1, SLC7A5, MAP4K4, ANKRD10,
TCEAL4, TATDN2, ZW10, NCK2, ASGR2, MGST2, DCK, S100A13, MTA1, APOB, FIS1, TPM1, ANP32B, PLS1, TEAD4, ANXA7, ZBED1, EXOSC8, LYZ, MAPK6, ITIH2, PAICS, USP22, RBM15B, AHSG,
CHEK1, MRPL12, ACOT2, INPP1, APOA2, PACSIN3, ERBB2, PYGL, IFRD2, SYPL1, TSPAN4, HEBP1, F5, GNPDA1, APOH, IGFBP1, BIRC2, A1CF, PUF60, IDE, TLE1, SERPINA1, TOP2A, PPARG, NSMAF,
FAT1, SCRN1, CD99, SPTAN1, ACOD1, PMF1-BGLAP, HADH, AURKB, PGAM4, PTPN3, NETO2, NUP54, ALDH18A1, MZT2A, PSAT1, GTPBP6, DCPS, PON2, FABP5, MZT2B, KIF15, MELK, PSMA3, MTR, ANAPC1,
APOA1, HSPD1, CEBPG, PPP1R8, NEK3, C2CD5, GALE, CASC3, CPNE2, TFDP1, MANEA, RBX1, SLC2A1, CDK6, ATF5, SRC, LMNB1, TP53, SPRY2, ITGAE, MORC4, SEC23A, ELOVL6, MBNL3, USP13,
PEG3, PHF10, SRMS, IPO5, ALG5, TIMCC, LSM7, AMBP, TPX2, FAM216A, SERPIND1, TIMM13, UFL1, MBNL1, MBL2, ERO1A, MRPL19, APOC3, HOXB9, HDAC2, UFC1, RRP12, SERPINA6, KIF11, SSUH2,
NRIP1, CTDNEP1, SERPINA7, GGH, TPGS2, SLC43A1, ATP7B, MCF2L, EPB41L4B, ALDH5A1, DEPDC1, SLC7A11, NUP88, PROSER1, TF, IRAK1, SLC30A10, CCL15, AGMAT, GAS2, OXA1L, SERPINC1, NDUFB2, NFE2L2, BNIP3,
CPB2, NCSTN, SORD, GFPT1, AURKA, ECPAS, SREK1, CLN6, SEPTIN8, GSTO1, SPC25, KANK1, COL18A1, OXCT1, ANKRD44, FABP1, ASAP2, UBE2E3, CCT7, TUBB6, SLC35D2, SLC20A1, HTR1F, SMAD3, RAD23B,
ZBTB38, NR2F6, NID1, HMGB1, GTSE1, CHPT1, APOBEC3A_B, ORM2, ADORA2B, CHAD, RPH3AL, S100P, NSD2, NT5DC2, GNG5, SLC2A2, PXMP2, CHD1L, RYR3, MYBL2, GBE1, MAP3K4, MRPS7, PSMB6, TTR,
TXNDC5, HMMR, ASGR1, OTUD4, ACSL6, FAM169A, VIL1, CTSL, CAMK2N1, HNRNPA3, SLC2A8, PDLIM1, ANK3, PLOD2, CA5A, URM1, PPM1H, INHBE, PRRG1, IBTK, ACOT9, MYL1, MPDU1, RABEPK, REEP5,
LAP3, GYG1, MRPL24, ADAMTS3, CST3, ALDH3A1, FBXO5, RIOX2, AVEN, SNRPA, CLPX, MAPK1IP1L, CASD1, FBF1, SPIN2B, KIF4A, PTX3, UTP20, TIMELESS, GPX2, NID2, ATIC, TIMM8B, PARP4, MYO5C,
CTPS2, CRYL1, PFDN2, VRK2, IARS1, MTTP, SMYD5, ZFY, CDC20, QTRT1, WDR82, LGR5, RPP38, BIRC5, AGA, MRPL15, DKK1, DNPH1, PRDX4, PNO1, ICAM3, CCNJ, G6PC3, PRPSAP1, GPHN,
URB2, PLK4, CDH19, PCYT2, ASPSCR1, FOXA2, SLC6A1, DLGAP5, NDUFB4, RIBC2, ITPRID2, SINHCAF, CCDC177, CERS2, HGSNAT, LRRC61, ZIM2, TNMD, SELENOP, DAZAP1, PDZK1, APLNR, SHMT2, RNF144A, LOC124907012,
LAMC1, CARS2, PHC2, NRXN3, F8A2, TRAF1, TM4SF5, NME1, PYROXD1, PFAS, ABCE1, HMGB2, WDR12, PRMT1, IL4R, CDCA3, LAD1, SLC27A2, PROM1, CLUH, OGFOD3, CALML5, SKA1, SLC7A1, CNPY2,
CLDN1, UNC5C, CAPNS1, LARS2, TMEM258, GAR1, XIAP, SERPINF2, GATA4, NENF, SALL1, GRID1, RHBG, PDIA5, DBF4, HMGCS1, AIMP2, STEAP1, SETMAR, GPR35, TRMT11, NCAPH, COA3, MGMT, ENTPD6,
CMPK1, VWF, CD302, CMAS, EPS8L3, ASB9, PGAP4, UGT2B28, DMAC2L, HTR2C, TSEN2, TROAP, PDE10A, IL32, TNS3, MRPL23, MAD2L1, STK25, MMP8, SMIM10L1, FCN1, ZFP69B, TSHR, SIAH2, BLOC1S1,
TUBGCP3, MUC16, CAPN15, PDCD5, BAZ1A, ARHGDIB, USP11, RGS5, SDC2, VTN, NFKB1, KLHL41, COL6A3, COL15A1, GSTK1, TTF2, GLRX, ARL14, DUSP3, PGCKA1, NCAM2, AASDHPPT, ST14, GPC3, FOXE1,
RANGRF, SCMH1, MEX3C, RBP4, A2M, PHF11, PMS1, SPRED2, RNF128, TNFRSF4, QDPR, ZNF37A, CCL19, S100A9, COX10, CNNM1, GABRA6, ZMYND11, ART3, CD63, ADRA2A, DEAF1, ACYP2, NIT2, MRPL3,
NANOS3, PRKAB2, PLIN2, GRB10, CNTRL, ONECUT2, STOML2, OIP5, ITIH3, CCDC15, MAT1A, MYL4, TTLL12, SLC25A15, TMED5, NIPAL2, PSD3, CNIH1, THOC7, GYPC, IFNGR2, KDELR2, SH2D4A, SMARCE1, HLA-DRB4,
MAGEA2B, MARCKSL1, SCD, RFX7, TICAM1, KCTD15, LRP5, XPO7, UBE2E1, ACSL5, UGGT1, TACC3, MRPL35, IGFBP4, PSMC1, UFM1, SUCLG2, VCAN, PFKL, RTRAF, B4GALT6, SSRP1, PRDM13, TJP2, C1QBP,
LGALS8, SLC12A5, UBA2, SMCP, TDO2, TXNDC15, MTMR2, CERK, ATP5MC1, FXYD3, NOP14, RHOBTB1, ATXN10, SERPINA10, BTN1A1, LATS1, XPOT, THBS4, ASPN, LOC102724594, PTMA, HYAL2, PPP1R14B, ACTN2, ANK1,
MYDGF, RNF146, ALCAM, FASTKD2, CYP7B1, MTARC1, CCND1, HNRNPD, CDT1, IGF2, INAVA, SLC44A1, GABPB1, ARL5A, SUMO4, SPRY4, AIMP1, IGFBP2, SNX17, EML4, HGD, CTSE, LAMB1, KCNK12, PPRC1,
CCT3, LARP1, THYN1, CDC25A, CYP3A5, USP3, NDUFS2, MAK16, NME2, ARL2BP, SLC6A9, TFF1, MAGEL2, PPIC, NDST3, PKIA, KDM7A, WSB2, HJURP, CASK, URGCP, BMX, PIR, F9, ZNF282,
SLC25A6, IMP4, LRP12, SETD5, FASN, SLCO1B3, SRPX, CST7, SERPINA4, MVB12B, MFHAS1, TMEM123, BUB1, MEP1A, SCUBE2, LOC100652777, DUS1L, CDK5R1, ATP5MF, CEBPA, UGT2B4, TXLNA, SNTG1, CTAGE8, EPCAM,
ADGRA3, ATXN1, LPAR4, NME4, SRPX2, HSD17B2, PPIP5K2, SLC17A9, AGK, SMPX, PROX1, ICE2, ADH6, PKNOX2, SOX5, HILPDA, MLH1, DLK1, NDUFA6, PPP4R1, RALGPS2, TNIP1, TM4SF1, PLP1, PTER,
P4HA2, GCFC2, ANXA6, CSF2RB, NDUFAF4, PLA1A, SELL, BTG4, PNLIPRP2, RFC3, PCID2, RIT2, ITPA, PARVB, PCBP1, CXCL8, COL5A2, ABL1, CA9, ATRAID, ADSL, COL6A2, COMMD10, MATN3, SHCBP1,
ICAM2, ZCCHC8, ERH, TFF2, MRPL39, RCBTB1, SMN2, GNL3, AGPS, ANKRD34C, IRAK3, CPNE1, GPA33, ZFAND1, GNAQ, ADM, NPC1L1, HOXB7, DCP1A, ITFG1, ZBED4, RELN, TAF15, LY75-CD302, SGSH,
FBN1, SULT2A1, SMARCB1, RNASE2, YWHAH, SLC35G2, WDFY3, MRPS18B, NDUFA13, ERLIN1, AEBP1, FAM114A1, MMRN1, CCNT2, NCOR1, TNFSF18, RPS27L, CHRNB3, UPK1B, SASH1, RAB33B, LOC107985101, CTNNA2, LIN28A

Gene set: CRCGN009_HEPG2_24H:K08
vorinostat 10.01 um perturbation at 24 h in HEPG2 (Carcinogenome)
